Organism: Homo sapiens
Source: Enrichr library LINCS L1000 Chem Pert
Set type: genes differentially expressed after treatment with a drug or compound
Resource: https://clue.io/

Up-regulated or higher (128):
AARS1, ABCG2, AGL, AKR1B10, AKR1C1, ALDH3A1, ALG5, ALOX5AP, ARF4, ARL1, ASNS, BHLHE41, BLNK, CALU, CARS1, CBS, CCND2, CEBPG, CHAC1, CHI3L1, CKLF, CLU, COMP, COPB2, CRELD2,
CRISP3, CXCL13, CYP1B1, DAD1, DDIT3, DDIT4, DDX21, DHCR7, DNAJB9, DNAJC10, DOK5, EPHX1, EPRS1, EYA2, FAH, FAS, FBLN5, FKBP14, FOLR1, G0S2, GALNT3, GARS1, GFPT1, GORASP2, GRB10,
HDLBP, HERPUD1, HSPA13, HSPA5, IARS1, IGF1, IGHM, KDELR2, KDELR3, KRT81, LCP1, LMAN1, LRRC59, LTF, MAMLD1, MANF, MARS1, MCF2L, MLEC, MYO5C, NTRK2, NUCB2, NUPR1, ODC1, PCK2,
PDE4DIP, PDIA6, PDXK, PELO, PFN2, PIR, PLVAP, PPIB, PPIF, PSAT1, PTN, PYCR1, RAP1GAP, RASSF2, RGS1, RRAGD, RRBP1, SCD, SCGB1D2, SCGB2A1, SDF2L1, SEC22B, SEC23B, SEC24D, SEL1L3,
SELENBP1, SHMT2, SLC12A7, SLC1A4, SLC1A5, SLC35B1, SLC3A2, SLC7A11, SRGN, SSR1, STAT4, STEAP1, STK17B, TARS1, TBC1D8B, TMED10, TMEM267, TNS1, TOM1L1, TRIB3, TSC22D3, TTC3, VEGFA, WARS1, WIPI1,
XPOT, YARS1, ZNF451

Down-regulated or lower (134):
TMEM50A, CAMK2N1, TNFSF10, MET, TMEFF1, PRKAR1A, FKBP1B, CADM1, LAMA4, TSC22D2, MTSS1, AQP3, IL6ST, RNH1, HSD17B2, GADD45B, SORL1, FSTL1, DAPK1, LOXL2, EGFR, EFEMP1, S100A2, SPRR1B, TAGLN2,
NAV2, APLP2, HNMT, SPTBN1, CST6, GJA1, PLBD1, MBNL2, TPM1, TLE5, CCNG2, TMPO, TUBA1A, HSPB1, CITED2, BEX1, CRYBG1, CD200, ENC1, CARHSP1, TMSB15A, PRSS23, EFNA1, DSC1, JADE2,
TFPI, IGF1R, DMD, ITGB5, MT1E, CNN3, SELENOW, JPT1, GATA3, HPRT1, FGFR3, VCAN, PPL, AHNAK, PHACTR2, CD44, TCF4, CDC25B, TFAP2C, SLC38A2, TUBB2A, DKK3, NUSAP1, LYPD3, ASPM,
ALDH1A3, BNIP3L, SPOCK1, DNAJA3, H1-10, WNT5A, TAGLN, MAFF, GPRC5A, FILIP1L, BAMBI, CRIP2, S100A7, FN1, TFAP2B, NID1, NEDD9, IFI27, HEY1, TUFT1, SOX4, MTUS1, WEE1, EIF5A, CD55,
LGALS3, SPRR1A, MARCKS, IGFBP5, TGFBI, TJP2, IGFBP7, KRT17, SEMA3C, ATP10B, WDTC1, ADAM10, H2AX, TOX3, SPARC, NRGN, TLE4, TOP2A, IFITM1, LORICRIN, CTSH, PRKAR2B, MYOF, STMN1, IFI6,
ATP1B1, STOM, ERBB2, RGS4, SGK1, NUAK1, CA2, FOXN3, ID1

Set: LJP006 BT20 24H-KIN001-043-10
